Organism: Homo sapiens
Source: PTMsigDB
Category: sites that change under a drug in P100 assays

Proteins with sites that go up (2):
- DPF2 (double PHD fingers 2): S142 up
- NUP214 (nucleoporin 214): S1023 up

Proteins with sites that go down (10):
- ANLN (anillin, actin binding protein): S295 down
- ATAD2 (ATPase family AAA domain containing 2): S327 down
- CDK1 (cyclin dependent kinase 1): T161 down
- EIF4A3 (eukaryotic translation initiation factor 4A3): S12 down
- OCIAD1 (OCIA domain containing 1): S108 down
- PRRC2C (proline rich coiled-coil 2C): S1544 down
- SH3KBP1 (SH3 domain containing kinase binding protein 1): S230 down
- TMPO (thymopoietin): S306 down
- TPX2 (TPX2 microtubule nucleation factor): S738 down
- ZC3HC1 (zinc finger C3HC-type containing 1): S321 down

Signature: DMSO
